# CPC014 A549 6H-hy-10459-10.0

Organism: Homo sapiens
Source: Enrichr library LINCS L1000 Chem Pert
Set type: genes differentially expressed after treatment with a drug or compound
Resource: https://clue.io/

Up-regulated or higher (108):
ALPG, KCNJ3, GRM5, CCL18, XK, NCR3, LMO4, PTMA, FGF14, NBR1, TRPM3, ATP6V0A1, CD55, PRKCI, CST6, NASP, APOE, NR3C1, CBLB, ARHGAP22, KRT4, NR4A3, IGSF3, HTR3A, CIAPIN1,
ASB4, CLCNKB, HSPG2, LYST, DOCK6, IGFALS, ZNF512B, LDOC1, CLOCK, LIMK2, IQGAP1, ANXA9, C6orf47, NKAPD1, CD27, AGER, TM4SF1, PPFIBP2, FGFR3, FKBP1A, ATOSB, INF2, LHCGR, TAF1D, MTMR7,
UGGT1, PRPSAP2, ZBTB24, IL22RA1, MAP2K2, WNT7A, KIR2DS1, CYP1A2, KCNH6, GCLC, IFT81, CD40, HNRNPA3, TCF12, CARMIL1, RGS2, DICER1, NOS2, EID1, CPSF7, NOTCH2, SHTN1, WSB2, MEIS3P1, HLA-DRA,
BCKDHB, NRF1, CPNE3, IGF2R, KCNA3, IMPG1, CNOT8, JUN, ATP2B1, ITPR1, ITGA2B, NR3C2, RIPOR1, DPT, ACOX1, KRIT1, CIB2, ADCY9, AFF1, ATXN2L, PHC1, COCH, ZNF821, CDKN1C, TGFB2,
AHCYL2, ARHGAP19, NOX4, MAGOHB, PPIA, ITCH, G3BP2, ING1

Down-regulated or lower (133):
- ATP2C1 (ATPase secretory pathway Ca2+ transporting 1)
- STAT5B (signal transducer and activator of transcription 5B)
- HEG1 (heart development protein with EGF like domains 1)
- CDHR1 (cadherin related family member 1)
- RFX5 (regulatory factor X5)
- FTCD (formimidoyltransferase cyclodeaminase)
- CALM1 (calmodulin 1)
- TIMP2 (TIMP metallopeptidase inhibitor 2)
- COL9A2 (collagen type IX alpha 2 chain)
- CASP3 (caspase 3)
- SLC38A6 (solute carrier family 38 member 6)
- IGHM (immunoglobulin heavy constant mu)
- ERC2 (ELKS/RAB6-interacting/CAST family member 2)
- ARPP19 (cAMP regulated phosphoprotein 19)
- GNAS (GNAS complex locus)
- XBP1 (X-box binding protein 1)
- NMT1 (N-myristoyltransferase 1)
- DTNB (dystrobrevin beta)
- TMCO1 (transmembrane and coiled-coil domains 1)
- CLDN11 (claudin 11)
- CREBL2 (cAMP responsive element binding protein like 2)
- ANO2 (anoctamin 2)
- AMACR (alpha-methylacyl-CoA racemase)
- ERAP1 (endoplasmic reticulum aminopeptidase 1)
- RFC2 (replication factor C subunit 2)
- KXD1 (KxDL motif containing 1)
- INPP1 (inositol polyphosphate-1-phosphatase)
- CYP3A43 (cytochrome P450 family 3 subfamily A member 43)
- DHRS2 (dehydrogenase/reductase 2)
- C3 (complement C3)
- DNAH17 (dynein axonemal heavy chain 17)
- EGFR (epidermal growth factor receptor)
- ABCF1 (ATP binding cassette subfamily F member 1)
- RNASEH2A (ribonuclease H2 subunit A)
- NNT (nicotinamide nucleotide transhydrogenase)
- FAM162A (family with sequence similarity 162 member A)
- SH3BP5 (SH3 domain binding protein 5)
- CCR9 (C-C motif chemokine receptor 9)
- GNA12 (G protein subunit alpha 12)
- ARSD (arylsulfatase D)
- CASKIN2 (CASK interacting protein 2)
- HROB (homologous recombination factor with OB-fold)
- NOSIP (nitric oxide synthase interacting protein)
- NPC1 (NPC intracellular cholesterol transporter 1)
- AQP1 (aquaporin 1 (Colton blood group))
- KLHL21 (kelch like family member 21)
- CYLD (CYLD lysine 63 deubiquitinase)
- EDNRB (endothelin receptor type B)
- BNC2 (basonuclin zinc finger protein 2)
- DAG1 (dystroglycan 1)
- CSTF1 (cleavage stimulation factor subunit 1)
- OXA1L (OXA1L mitochondrial inner membrane insertase)
- PLSCR3 (phospholipid scramblase 3)
- COL8A1 (collagen type VIII alpha 1 chain)
- BIN1 (bridging integrator 1)
- CBR3 (carbonyl reductase 3)
- MAP2K5 (mitogen-activated protein kinase kinase 5)
- ESPL1 (extra spindle pole bodies like 1, separase)
- DEPDC5 (DEP domain containing 5, GATOR1 subcomplex subunit)
- FKBP4 (FKBP prolyl isomerase 4)
- RAD9A (RAD9 checkpoint clamp component A)
- CTNND1 (catenin delta 1)
- SMIM2 (small integral membrane protein 2)
- JADE2 (jade family PHD finger 2)
- SLC29A1 (solute carrier family 29 member 1 (Augustine blood group))
- CD84 (CD84 molecule)
- B3GALT1 (beta-1,3-galactosyltransferase 1)
- PARP1 (poly(ADP-ribose) polymerase 1)
- BICD2 (BICD cargo adaptor 2)
- FUBP1 (far upstream element binding protein 1)
- COL10A1 (collagen type X alpha 1 chain)
- ZNF160 (zinc finger protein 160)
- ZNF586 (zinc finger protein 586)
- RAB3GAP1 (RAB3 GTPase activating protein catalytic subunit 1)
- ARPC2 (actin related protein 2/3 complex subunit 2)
- DDX19A (DEAD-box helicase 19A)
- ARHGAP25 (Rho GTPase activating protein 25)
- CYP27B1 (cytochrome P450 family 27 subfamily B member 1)
- AURKA (aurora kinase A)
- BMP7 (bone morphogenetic protein 7)
- DMAC2L (distal membrane arm assembly component 2 like)
- PSMD2 (proteasome 26S subunit ubiquitin receptor, non-ATPase 2)
- CDC42BPA (CDC42 binding protein kinase alpha)
- CHIC2 (cysteine rich hydrophobic domain 2)
- LIPA (lipase A, lysosomal acid type)
- GJB1 (gap junction protein beta 1)
- HSF1 (heat shock transcription factor 1)
- LAGE3 (L antigen family member 3)
- HSPH1 (heat shock protein family H (Hsp110) member 1)
- BCR (BCR activator of RhoGEF and GTPase)
- CHI3L1 (chitinase 3 like 1)
- PLP1 (proteolipid protein 1)
- FBXO38 (F-box protein 38)
- FDFT1 (farnesyl-diphosphate farnesyltransferase 1)
- ABCA1 (ATP binding cassette subfamily A member 1)
- GATA3 (GATA binding protein 3)
- HDGFL3 (HDGF like 3)
- NUS1P3 (NUS1 pseudogene 3)
- ACADL (acyl-CoA dehydrogenase long chain)
- DNAJA3 (DnaJ heat shock protein family (Hsp40) member A3)
- ADH7 (alcohol dehydrogenase 7 (class IV), mu or sigma polypeptide)
- CCND3 (cyclin D3)
- RPIA (ribose 5-phosphate isomerase A)
- RAC2 (Rac family small GTPase 2)
- AP3S2 (adaptor related protein complex 3 subunit sigma 2)
- AUH (AU RNA binding methylglutaconyl-CoA hydratase)
- METRN (meteorin, glial cell differentiation regulator)
- DNAJC4 (DnaJ heat shock protein family (Hsp40) member C4)
- BHMT (betaine--homocysteine S-methyltransferase)
- DNALI1 (dynein axonemal light intermediate chain 1)
- ARHGAP32 (Rho GTPase activating protein 32)
- CGGBP1 (CGG triplet repeat binding protein 1)
- BHLHE40 (basic helix-loop-helix family member e40)
- DDX10 (DEAD-box helicase 10)
- CFLAR (CASP8 and FADD like apoptosis regulator)
- CLEC16A (C-type lectin domain containing 16A)
- DDR2 (discoidin domain receptor tyrosine kinase 2)
- ACTN2 (actinin alpha 2)
- AGK (acylglycerol kinase)
- BSPRY (B-box and SPRY domain containing)
- MELK (maternal embryonic leucine zipper kinase)
- PTK2B (protein tyrosine kinase 2 beta)
- RECK (reversion inducing cysteine rich protein with kazal motifs)
- DMXL2 (Dmx like 2)
- PHGDH (phosphoglycerate dehydrogenase)
- ANXA5 (annexin A5)
- SRC (SRC proto-oncogene, non-receptor tyrosine kinase)
- PSIP1 (PC4 and SRSF1 interacting protein 1)
- DMP1 (dentin matrix acidic phosphoprotein 1)
- DCAF7 (DDB1 and CUL4 associated factor 7)
- KIF14 (kinesin family member 14)
- PSME2 (proteasome activator subunit 2)
- RXYLT1 (ribitol xylosyltransferase 1)
